Markers Of Zona Incerta In Ventral Thalamus PMID22996553
Homo sapiens, Enrichr library HDSigDB Human 2021

Study: PMID:22996553
Set type: gene signatures collected for Huntington's disease research
Resource: https://www.hdinhd.org/

Genes (105):
GABRA4, SMAD6, DNAI2, MORN5, OCA2, HS3ST2, TMEM67, CHODL, ANKFN1, MAOA, EPCAM, DNAI1, SEMA3A, DLEC1, DOC2A, GUCA1A, COX6B2, TFAP4, EGFL6, SLC35F4, F2, DACH2, FZD7, TMEM255A, CFAP52,
TMT1B, SNX20, SPATA18, DNAAF4, NSUN7, CD300LF, RTP1, PLA2G3, PMCHL1, SSTR2, PTH2R, CLEC4G, PABPC1L2B, CFAP144P1, PRPH, WSCD2, DGKK, GPR88, SCGN, TEKTL1, MARCHF4, CLTRN, SLN, TGIF2LX, HS6ST2,
RSPH9, OTP, CDCA7, UNCX, ONECUT1, TMEM61, DHDH, CSF2, KHDC3L, GYPE, TNNI3, TULP1, SLC27A2, RND3, EFCAB6, SYTL5, VSIG1, TGIF2LY, F12, BNC2, NKX2-1, PMCH, DDC, CD5, GFRA2,
PTGER3, CCNO, TNMD, NGB, KCNJ6, CFAP144, FGF20, TSPAN2, HTR1A, PTPN5, TRPC5, GYPB, AGR2, POU4F1, SIM1, PARPBP, PLCH1, PMCHL2, FMR1NB, PITPNM1, SPAG17, TMEM215, FAM216B, SLC17A3, UBE2QL1,
MYO15A, GUCA1ANB-GUCA1A, TRDN, GYPA, HPD
